Organism: Homo sapiens
Source: Harmonizome dataset GEO Signatures of Differentially Expressed Genes for Viral Infections
Set type: virus perturbation
Association: gene-virus associations by differential expression of gene following viral infection
Measurement: gene expression by microarray

Increased expression (300):
CD163, PROM2, RBP4, CMBL, OSBP2, PADI1, FOXE1, CISD1, SCG5, ISOC1, RXFP1, APOA1, TRPV3, HPD, SLC25A15, ABHD14B, ATP5MC3, THSD4, ALB, PON1, LUZP2, OR4C45, HOXC8, HTR2C, RSPH9,
SLC36A3, HES6, PTCD2, PECR, SERP2, HSD3B7, TMEM61, EIF3F, APOA2, GBX2, IFT38, CSMD3, WDR27, NARS2, SLCO1B3, ARPP21, KCNC3, BTBD1, KAZALD1, CYP2E1, AHSG, PHB2, CHL1, AGXT, HSD17B2,
CAPN11, TRIM54, TAF1C, PLSCR4, PCDHB1, H3C7, IQCH, ATG4D, CNFN, NHLRC1, MEOX2, CRNN, DND1, ATP13A3, NOVA2, NRXN1, BPHL, CA1, SLC4A11, GCDH, SLIT1, PDE11A, RFNG, RAPGEFL1, TXN2,
TTR, IVD, NDUFAF4, PCP4, LACTB2, IDH3G, MMGT1, TMEFF1, NDUFA3, NEURL1B, EPCIP, ALAS2, FTL, OR5M10, MYMK, OR2AT4, SLC25A16, NKX1-2, PPM1B, STARD4, CYP11A1, EPHX2, GHR, BRS3, MSMB,
LRGUK, PURA, ITGA10, TSNAXIP1, CABYR, SLC25A5, GRM5, DSG4, RNF11, MREG, RASGRF1, EI24, MUC5AC, UPK3B, PLPBP, AMACR, LGSN, ANKRD40, CFAP184, HAGH, SLITRK6, RHPN1, MACROD1, RTL9, UGT2A3,
STARD10, USH1C, TMEM150C, INSYN2B, CMTM4, TCP1, TIMM44, CYP19A1, TRPC3, PTP4A2, CLEC3B, TMEM14C, KRTAP10-7, IYD, MYCBPAP, CATSPERB, UBE2QL1, BEND4, ZSCAN5B, PCDH15, CELF2, DCXR, FAM151B, MYADML2, SP9,
CES3, MATK, GSTK1, HS6ST3, C9orf50, HILPDA, SLC16A11, H4C15, CACNG2, MYH6, NIPSNAP1, AGMAT, ASGR1, ESRP1, MFAP4, SDHAF1, TPTE2, FGF6, CLDN12, GALNT5, GADL1, RGN, LRRC3C, COL24A1, SEZ6L2,
BCL7A, CROT, KCNH7, TRIM50, UBXN1, TMEM95, PXMP2, IL22RA2, ADI1, LIPC, GCGR, DNASE2B, RYK, LGALS12, PAIP1, H2BC17, DHRS4, TRUB2, PDK1, CA8, KCNH2, KLHL7, HIBADH, RIDA, HTR1F,
SFT2D2, SIVA1, ATP5F1D, ARL13A, TTC39C, KLK6, SOD1, DCT, RIBC2, TTK, SLC25A39, VAPB, ACSS3, AMT, CTF1, PHF21B, CYP2U1, ALG10, MYO15A, CLVS1, OR8D4, EYA2, ACAA2, FBXO39, PTTG1IP,
GAL3ST4, CCNI, RBP3, VIP, ACADL, ATP5F1B, CRYGS, TRIM17, C20orf96, FXYD1, LIMCH1, AADAT, SMC1B, SPARCL1, OR4C11, DMPK, CRYL1, MMAA, HSD11B1, RGS21, TLE5, SACM1L, ASTL, OBSCN, MEIG1,
ADCK5, CTH, BLVRB, SERPINC1, SYT6, BRI3BP, FBXO9, RETREG2, FBXO3, PPP2CB, C12orf57, POLDIP2, SRRM4, RPH3AL, MTSS2, GPAT4, PARK7, OR6Y1, AMDHD1, SYNGR3, TSTD1, ADGRB3, SLIT3, LOC100288814, RDH10,
ABHD16B, MELTF, SLC25A13, WNK2, PTGR2, GUCY2F, GLB1L3, LYZL4, WFDC1, CDADC1, OR51T1, USP13, KPNA1, FGF7, UCK1, CES1, ENTPD4, MAST1, FNDC7, ADAMTS8, GGT1, AAGAB, STMN4, SAXO6, ACADSB

Decreased expression (300):
VWA5A, CYP3A7, HERC6, LY6E, RAB23, LBP, SLC39A5, BCL2A1, PARP3, ST6GAL1, TIFA, AVL9, INPP5B, NSDHL, HLA-A, HP, CRLF2, PARP12, GSDMD, SCAMP5, STEAP4, TLR2, TAPBP, DDX60, DHX58,
UBA7, HBP1, STAP2, IRAK3, CFH, OGFR, PXK, MLKL, AKAP12, IFITM2, LITAF, CCL19, APOF, ARF1, RAD21, TAX1BP1, LRG1, IFIH1, RNF19B, M6PR, TFG, TRIR, ERG28, CCL13, WASHC4,
OSBPL9, HMGCS1, MARCHF5, ICAM1, TRAFD1, CALU, ZNFX1, TSEN34, FMR1, PTK2, PPA1, ATP6V1B2, FDPS, RBM43, DDX1, TMEM62, CTSV, HMOX2, PPP4R3B, FLOT1, AMBP, ACTR3, TAP1, NFKB2, PID1,
TBC1D10A, TNIP1, KNG1, SNPH, TIPARP, G3BP2, RIGI, SERPING1, SLC3A1, ITIH4, CP, OR4Q3, RNF213, PRKCZ, RAPH1, NR3C2, APOBEC1, CAPN2, SDCBP, LGALS9B, BTC, TF, BTBD7, NPC2, NFKBIZ,
AP2M1, PSMB9, RARS1, CENPF, SPINT2, METRNL, PSMB10, SNX18, ZDHHC12, SLC25A4, IL22RA1, COPB1, SQLE, TTPAL, N4BP2L1, GRAMD1B, ITM2C, STAT1, SHOC2, CYP51A1, DARS1, AK7, LGALS8, TDRD7, PARP14,
CA13, FGB, GBP4, NUAK2, IL18BP, PARP10, DERL1, IFNAR2, MAD2L2, SLC15A3, IRAK4, CFB, ASCC3, CAP1, ITIH3, SMAD2, HNRNPL, LAPTM4A, AMFR, TCIRG1, MKRN1, SLCO3A1, XPO4, SRPRA, PGBD1,
RNASEL, C18orf54, TM9SF2, SERPINA10, ASPSCR1, IL6ST, SF3B5, CCL4, LPGAT1, NMI, BRCA1, PROCR, C3, LTBP1, TM4SF1, SLC35B4, TOR1AIP2, DHX34, ZMAT2, TM4SF4, EPS15, DENND2D, CLEC4D, GNB4, DNPEP,
S1PR2, PRKAB1, CAPZB, CRP, UBE2E2, LNPEP, SNX10, GCNT2, KDM6A, KCNK15, SERPINH1, MFAP3, AZI2, ESF1, TRIM26, GCA, RBM19, GBP5, ITGAL, KREMEN1, MPEG1, TMEM184B, CXCL2, NCF2, SURF1,
AP1S1, IFIT1, BID, CFI, JUNB, RHOC, SNW1, FUBP1, QSOX1, AP3M1, CLEC5A, LCAT, PLBD1, ABCB7, KDM3A, MS4A6A, PDLIM7, TMEM67, DDX19A, FGG, SRP54, BUB3, HPX, SEPTIN11, SLC39A14,
SLC44A1, LRP12, PSMB2, CD151, SLC43A3, ANXA7, CPSF2, ADORA2A, ATP1A2, MYD88, PIM1, CPAP, PAK4, IFIT2, DYSF, COG4, INVS, ZDHHC21, PSMB8, PDGFRB, SAMHD1, ANKFY1, JAK3, DLG1, RNF114,
DCP2, MATR3, LCA5, MCF2L, PTPN1, SLBP, NUP93, RAB5C, IFI35, IL17RA, TMEM176B, ADAR, STX12, PYCARD, SCARF1, MICALL1, IFRD1, CCDC91, MECP2, PPP1R9B, ISYNA1, LIMK1, VTN, CUL1, HDC,
DGKH, CTSD, KCTD20, MBTD1, TNF, CHST14, SOCS1, ST8SIA2, TBC1D9, HSD17B7, UBE2Z, CTDSPL2, TGM2, CXCR2, GADD45B, ARG1, EPSTI1, ZNRF1, ASNS, FXYD5, YIPF5, PAK2, TBC1D8B, CDC42EP4, PRPF40A

Gene set: Ebolavirus(ZEBOV)_3day_Liver_None_GSE57214
Study: GSE57214
Link: http://www.ncbi.nlm.nih.gov/geo/query/acc.cgi?acc=GSE57214
